Gene set: BRD-K07988588
Species: Homo sapiens
Database: Harmonizome dataset LINCS L1000 CMAP Chemical Perturbation Consensus Signatures
Set type: small molecule perturbation
Association: gene-small molecule associations by differential expression of gene following small molecule perturbation
Measurement: gene expression by L1000 assay

Increased expression (361):
GYPE, ARID4B, DIXDC1, FCGR1A, TNFRSF21, GLP2R, KIAA1614, FEZ1, RHD, ZNF232, TBX4, RAVER2, OR2F2, GAREM1, DDO, RASIP1, USP19, DCAF1, ZNF34, TFAP2C, MN1, LIM2, VEGFD, ICAM4, MINDY2,
TXNL4B, ADNP2, FAM110D, CT62, TNFRSF25, TMEM35A, NKX2-1, GYPA, CNOT2, ZBTB10, INPP4A, APBB1, MAGEA11, SKIL, SLC28A2, VAMP8, LPCAT1, JAG2, SEMA3E, BPESC1, REV1, ZNF7, DDI2, ZBTB24, P2RY1,
UPK1A, SYCE1L, ZNF500, MMRN2, CDH12, ZNF271P, ITGA8, CSRNP2, DSG2, ACSL6, AHSP, VPS50, MC2R, NAA40, CTNND2, ZNF696, FOXF2, ROCK2, SCARA3, KLHDC2, MTMR12, SHH, PDE4C, ZNF471, PERP,
FKBP14, TP53I11, SPOCK2, RPA4, ZNF362, GNRH1, ELN, IFNA8, KCNMB1, RNF216, PIK3C2A, KCNAB1, NEU2, ADGRG1, TRADD, KPNA1, DENND1B, KANSL1L, CCDC82, IL33R, OCEL1, ZNF571, DGCR5, TIAM2, JTB,
LRP2, CCDC57, ALAS1, CFAP43, UBE3B, CFAP46, YWHAH-AS1, ESRP2, EPB42, ACTR5, GNPDA1, SLC26A10P, TMPRSS15, ARHGEF26, GPR25, LINC01587, ITGA7, RHCE, FAAH, GALR2, SLC22A4, HAVCR1, QPRT, CCDC88C, DDX5,
PAGE1, ENTR1, KRT36, NSDHL, WIF1, NUFIP1, GSDMD, IFNW1, ECH1, LFNG, TCTN1, BRD9, MAPK4, ELF5, SIRT7, OSBPL10, SYTL2, MROH9, ZNF165, ZBED2, TIMM22, VPS54, ZNF468, SLC67A2, MAPK8IP2,
TLK2, CCDC121, OPLAH, MTG1, PCDHB1, BMP5, SYNM, ALPI, SFT2D2, EXPH5, PIGQ, TRIP11, RHBDD3, KRT84, DDX1, ZNF419, WFDC1, CNTN6, CRY1, PEX13, DIO2, ZNF304, ECE2, XK, SPHK1,
SDHA, QPCTL, MAN1B1, ZMYM2, GDPD3, REXO4, PPP1R3C, PRMT8, VGLL1, PPBPP2, ZNF211, RHAG, NARS1, IFNA2, ZNF446, ATP1A2, ABCA7, ACKR1, AVPR2, SLC10A2, GRIK1, ZNF10, PSPC1, STXBP2, SMPD3,
TPM1, MTERF3, MYO1D, S1PR2, BCO1, PSME4, CADM1, TPPP3, EPHA7, FAM90A1, PIERCE1, PKD1, TRIB3, SCUBE2, AOC4P, GALR3, VENTXP1, BRAP, ZNF134, SAP30L, CCSER2, LMOD1, TP53AIP1, H2BC13, HCCS,
SCAI, LYPD3, VAMP5, SYNCRIP, LYZ, WDR25, GAPVD1, VTCN1, ADGRB2, CNDP2, PRDX2, ZNF180, PAXIP1, ROS1, RABGAP1L, ACOXL, KIF16B, VWF, ALDH3B2, MAPK9, MAPRE2, SLC66A3, TEX14, CENPBD2P, UBE3C,
HOXA5, DENND1A, CLDN6, NDNF, CD3D, PITPNA, SLC6A8, VPS35, AJAP1, EWSR1, CPLANE1, NIPBL, CNR1, EML1, EPHX3, EFR3A, NDUFAF7, SEC63, CLBA1, NINJ2, ZNF157, TAGLN, ISG20L2, TUBGCP4, GPX5,
MTOR, ZZEF1, HDHD3, RHOBTB2, NRXN2, STAT6, EOLA2, CLCA3P, ADAM7, CST5, OR2B2, SCNN1D, LPP, SLC7A9, ZNF197, CCZ1B, CFAP44, FSCN2, MTTP, SLC24A3, WWOX, ZBTB33, SOSTDC1, MED17, ADGRV1,
FBP1, TRMT44, SPICE1, REPS1, OR2J2, ZNF480, MTRF1L, POLG2, DGAT1, MAML3, KIAA1549L, NPHP1, ANO2, LRP2BP, ZNF667, PDZK1, PLXNB3, AMELX, CYB5R2, KDR, LYZL6, MAST4, TMCC1, CCDC85C, ITSN2,
ZNF609, GPRASP3, TBX3, FSTL4, ZNF674, ANKRD36BP2, ANKRD26, ZNF81, TOGARAM1, TNP2, EOLA1, ZNF407, SNTA1, SYNJ1, GABRD, RAB15, ZSCAN2, DHX15, FAM120C, ELAPOR1, ZNF711, SC5D, MORC1, SOWAHC, PPP4R3B,
NIN, CNNM4, GFI1B, YIF1B, TAX1BP1, PCDHA10, SECTM1, SPOCK3, SPAG11B, ZNF573, KCNAB3

Decreased expression (291):
SYPL1, FRS3, SNHG32, POPDC3, AHCY, SCN3B, KCNJ1, CD19, CPN1, PTPN22, EFCAB14, TM9SF4, NUDT21, MUC5B, AGL, CLDN14, EIF3F, TAPT1, GP2, NOX1, ATP1B1, CNPY3, RPS11, ZFAND3, NME1,
TMEM168, HOXD10, TCL1A, GPHN, ITGAX, TSPAN8, SYNE3, TXNRD1, PRB4, PSG4, DDX25, NVL, NTAQ1, DARS2, KCNE2, RTF2, MYRF, TRO, HLA-F-AS1, NAP1L1, PGAP4, CTNNA3, TBC1D5, FGA, NME8,
DPH5, OR7A5, CIAO3, RPS19, SOCS2, SCN5A, DHFR, ACSL4, RASA3, RRAS2, CUL4B, ADORA2B, FGB, SMCP, MAGEH1, COPS6, MILR1, TBXAS1, PSTPIP1, CD22, ATP5MC1, DLX6, USH1C, RALB, PSG7,
NFE2L3, GBE1, EEF1A1, AQP6, TIMP3, ESD, POLR3D, ACTN2, GCGR, RIMBP2, SEMA3A, GFI1, CCNB1IP1, IL1RAPL2, CLIC4, IPO7, PTGER3, FGL1, ORAI3, GPSM3, ALDH3A2, PHGDH, POLR1C, URI1, CNN3,
ERCC8, MRPS27, RAB13, GINS1, NCKAP1L, SLC19A4P, NSA2, HTATSF1, CSNK2B, IL16, SLC35D2, ART1, UXT, CR2, CAV3, RPL5, MYO16, DOCK2, PEX6, CAPN3, OPN3, ST3GAL6, SLC13A4, DCBLD2, RXRG,
SLC30A9, AOX1, IRAK3, SCAMP2, FOXA2, SERPINA5, CD33, CD79B, WDR91, PCCA, SLC9A7, DDT, MRPS10, PRB1, ARPC5, OARD1, APAF1, SATB1, LRRN2, PPP1R1A, MYCBP, FRMD4B, TBC1D29P, SNX19, MEA1,
MYH8, SMNDC1, DARS1, ATM, NR0B1, ARHGAP15, TNNT3, VTI1B, NUDT3, EEF1B2, DDX11, PRKACA, CCDC90B, EIF3M, RUVBL1, C1orf105, GATA4, NUDT11, CDC5L, GSR, MFF, PIGN, BACE1, KNG1, ERAP2,
POTEKP, CD37, GFRA4, KHDRBS3, GABRB2, DPYD, ZNF286A, PAX5, PRB3, SNRPB2, ZNF395, HSPA2, TPX2, HIPK2, PFDN6, EIF4EBP1, BEX1, MID1IP1, TRPC4AP, HTR1B, RAP2C, EIPR1, GRAP2, FES, CYFIP1,
F12, ATP5MC2, EIF3E, DIAPH2, CPNE3, AP2B1, NCF2, MMACHC, HOXC8, EMX1, PLAU, PPT2, NID2, PCYOX1L, FCER2, GTF2F1, AMPD3, CYP2E1, TNNT2, PTPRO, EMILIN2, LRRC40, TBC1D8B, FGG, PLCG2,
DCSTAMP, ANKRD10, FCMR, TRIP10, MS4A1, RAP1GDS1, MAPRE1, IVNS1ABP, MYH3, CSH1, RBM8A, PLPBP, SSR3, SERPINB10, SLC12A8, TSPY1, RAPGEF3, CUL9, APBB1IP, CDK14, HGD, EVI5, PFKFB4, NDUFS4, TMEM11,
ADAM19, PTBP3, NPHS2, UQCC1, DPAGT1, MKKS, MAPT, ITGB6, USP22, COPS3, MRPL17, APOO, FCAR, FANCE, ATP10B, CFDP1, PCSK2, GPR35, PSMD13, MAVS, ABCA11P, FA2H, ARHGEF9, SLC66A1, COQ3,
AKAP6, PAK3, FOXG1, TENM4, PROP1, YBX3, MMP19, ATP2B4, CR1, LCP2, CXCL3, MAGED1, ATP10D, MARCHF1, CCR5, MMUT
